Gene list: MGS440 Human left ventricle idiopathic cardiomyopathy v healthy GSE1145
Species: Homo sapiens
Database: Enrichr library SysMyo Muscle Gene Sets
Study: GSE1145
Set type: genes differentially expressed in disease samples or models against controls
Resource: http://sys-myo.rhcloud.com/

Down-regulated or lower (239):
ABCF1, ADNP2, ADRM1, AGO2, AHCTF1, AKAP8, AKIRIN1, AMD1, AMPD2, ANAPC5, ANKLE2, ANKRD13A, ANKRD28, AOPEP, AP1S2, APEX2, ARID2, ASXL1, ASXL2, ATG101, ATP1A1, ATP1B1, ATXN7, B3GALT6, BAG6,
BCL11A, BCL2L1, BOP1, BYSL, C1QTNF1, CACNA1C, CBX4, CCL2, CDC42SE1, CDK2, CFL1, CHD8, CLIC1, CLPTM1L, CMTM4, CNN1, CORO1C, CREBBP, CRKL, CTNNA1, CUL1, CUL3, DAZAP1, DCAF5, DDX39A,
DEDD, DERL1, DESI2, DHX16, DNAJC16, DOT1L, DUS1L, DUSP7, DYRK1A, EFTUD2, EIF2B4, EIF3A, EIF3B, EIF3D, FADS3, FAM193A, FBXO11, FLII, FLNC, FUNDC2, GAK, GALK1, GFOD1, GNB1, GNPNAT1,
GPATCH4, GSE1, GTPBP6, H2AZ1, HDGF, HGS, HIPK1, HIPK2, HMOX2, HNRNPAB, ICE1, ILF2, ILF3, ILRUN, INTS5, INTS9, IPO5, IPO7, IRAK1, JADE3, JAGN1, JMJD6, KCMF1, LRP10, LSM14A,
MAP2K1, MAPKAP1, MCM3AP, MEIS1, MFHAS1, MICALL1, MID1IP1, MLLT1, MOGAT1, MPRIP, MRPS23, MSANTD2, MTDH, MTMR1, MYH6, MYH9, NACC2, NCAM1, NCLN, NOP14, NPLOC4, NUP58, NUP88, OCRL, OGDH,
P2RY6, PALLD, PARD3, PARP6, PATL1, PCBP2, PHF13, PHF23, PITPNA, PLEKHO1, POGK, POPDC1, PPFIA1, PPM1G, PPP1CA, PPP2R5E, PPP3CC, PPP6R3, PRPF4, PSMC3, PSMD12, PTBP1, PUF60, RAB5IF, RACK1,
RAD1, RANBP6, RANGAP1, RBPMS2, RC3H2, REEP1, RNF126, RO60, RP11-138A9.1, RP11-175O19.4, RP11-288C18.1, RP11-766F14.2, RP5-1085F17.3, RXYLT1, S1PR3, SCFD2, SEC16A, SEC24C, SEC61A1, SELENOS, SEPHS2, SERINC3, SH3GLB1, SLC10A3, SLC39A1,
SLC39A14, SLC4A2, SLC52A2, SLC7A6, SNRPB, SPEN, SRP68, SRSF4, SSRP1, STRAP, SUMO3, SURF4, TAB2, TADA2B, TBC1D20, TEAD4, TFE3, TGM2, TMEM11, TMEM115, TMEM192, TNIP2, TNPO1, TPD52L2, TRAPPC8,
TRIM13, TRIP12, TRIR, TTN, TTPAL, TUBA1B, TUBB4B, TUBB6, TUBG1, TUSC1, TXLNA, UBAP1, UBAP2, USP3, USP31, USP7, USP8, UTP4, VARS1, VCP, VEZF1, VPS13D, VPS26A, WDR1, WHAMM,
WNK1, WSB2, WTAP, WWC2, YKT6, ZBTB18, ZBTB43, ZC3H12C, ZNF148, ZNF318, ZNF493, ZNRF3, ZRANB1, ZYX
